Organism: Homo sapiens
Source: Enrichr library LINCS L1000 Chem Pert
Set type: genes differentially expressed after treatment with a drug or compound
Resource: https://clue.io/

Up-regulated or higher (24):
ATP6V0C, ATP8A2, AVEN, CARHSP1, CDK10, EID1, EIF4ENIF1, FEN1, GPRASP3, H2AX, IFI44L, IGF2R, MAPRE3, NABP2, NFIB, NOS2, NR0B1, NR0B2, NR3C1, NR3C2, NR4A3, PPID, RRN3, XK

Down-regulated or lower (99):
ABCA5, ABCA6, ABCD2, ABCF1, ADAMTS7, ADH5, AKR1B1, AMACR, AMDHD2, ANXA5, APEH, AQP1, ARHGAP25, ARID5B, ARPC2, ARSD, ASB4, ASPH, ATXN7L1, AURKA, BAG4, BBIP1, BHLHE40, BNIP3L, BSPRY,
BTG3, CA4, CALU, CARMIL1, CASP3, CAT, CCHCR1, CCL5, CCN2, CCR2, CCR9, CD86, CDC14B, CDC25B, CERS4, COPZ2, CTF1, CTRL, CYLD, CYP27B1, CYP4A11, DDX4, DICER1, DIP2C, DPF2,
DSG2, DSN1, EED, EIF2B3, ELAC1, EML3, ENPP1, ESR1, FAM149A, FAM149B1, FFAR3, FUT3, GALNT2, GYS1, HDAC6, HDGFL3, HROB, HSPH1, IGHM, JMJD6, JPT2, KAT6A, KCNS3, KIF14, KLHL21,
LPGAT1, MAPKAPK2, NNT, NPRL2, NUP93, PAX8, PHGDH, PSPH, RAB11B, RAB3GAP1, RECK, RHOV, RPL28, SERPINA6, SH3BP5, SKIC2, SMNDC1, TJAP1, TMCO1, WASHC3, ZBTB3, ZNF160, ZNF175, ZNF586

Gene set: CPC010 PC3 6H-BRD-K85853281-10.0
